Organism: Homo sapiens
Source: Enrichr library RNAseq Automatic GEO Signatures Human
Set type: genes differentially expressed between conditions of a GEO RNA-seq study

Up-regulated or higher (250):
PXMP2, SRPRB, TALDO1, NDUFB11, BCAP31, NUBP2, MZT2B, KDELR1, KRTCAP2, TAF10, NR2F6, SLC33A2, KAZALD1, CD151, CEBPA, PRADC1, C12orf57, SWSAP1, COMTD1, NDUFS8, COX4I1, NHP2, NPDC1, TFF3, FAM114A1,
THOC5, TBL2, B4GALT7, LAMTOR1, GPX1, RNPEPL1, STRA13, LHFPL7, MRPS34, AKR1B1, LIME1, STX5, PRDX4, LDLRAD2, FAM3A, UQCRQ, ABHD17C, HGH1, TMEM141, DPAGT1, PPP1CA, PRDX2, BPIFB2, AUP1, GOT2,
STN1, GSTZ1, SRA1, SCAMP3, SLC39A7, DDX41, ZDHHC12, ZDHHC24, TMEM238, NAT9, RGS11, TECRP1, C1orf122, NME2, ANKDD1A, ORAI3, LMAN2, ITPA, SDHAF1, PYM1, MAP2K2, MOB2, GFUS, TMEM205, GAPDH,
CREB3, AGPAT2, TLCD3A, ACTR1A, TXNL4A, FAM174B, ARF5, EMC3, NDUFA13, EDF1, MIEN1, CDIPT, TRIM27, GSTP1, ALG1, SAC3D1, MZT2A, NDUFB7, PPIB, NKX3-1, AP1S1, ADIRF, BABAM1, MRPL12, BPIFB6,
FBXW5, YIF1A, MUC5AC, BCAT2, ICA1, SACK1F, GALR2, UBL4A, ACADVL, B4GALT2, TSPO, C19orf33, TMEM223, FKBP2, LDAF1, NAGLU, RABAC1, C1QTNF9B, NUDT8, PACSIN3, GUK1, TPRN, DCTPP1, OSGIN1, G6PC3,
PGP, AGR2, NCBP2AS2, P3H1, RPS6KB2, GPI, FASTK, FKBP11, FBXL8, RPS19BP1, ALDH3A1, TIMM13, GALK1, GP1BB, PODXL2, DCTN2, CNPPD1, TMED3, SSNA1, AMN, CRISP3, YIPF2, CRACR2B, TMEM208, ISOC2,
YBX1, NCKIPSD, P4HB, POLR2L, PUSL1, TIMM17B, YDJC, GALNT6, QARS, PRAF2, RBFA, MLST8, OST4, H2AX, HMG20B, MIF, SLC2A8, MAF1, GMPPA, BLVRB, RAB1B, BCKDHA, UCP2, LENG9, RPL21P7,
ALDOA, PIGZ, GMPPB, FBXL15, SLC38A10, GNAL, RP11-326A19.5, MUCL1, RABEP2, MAGED1, SSR2, FKBP1A, VSIG2, LGALS9C, JOSD2, NBL1, ADI1, HM13, WDR55, TSPAN15, CLPTM1L, CPE, CHPF, BORCS6, CDC42EP5,
MRPL52, NAXE, ZDHHC16, CACFD1, NENF, CUTA, CST3, APRT, CLN6, SLC25A39, KCNK6, LRRC26, PTK6, TMEM134, DUS1L, GPX2, ERP29, EIF3I, ANAPC11, RHOC, FNDC10, TRIM7, HMOX2, SERF2, COPE,
APEH, LAMTOR2, NADSYN1, SERPINF2, EIF4E2, JTB, ACADS, OXLD1, TSPAN1, SSR4, FAM3B, MTRNR2L6, COMMD9, FXYD3, PLEKHJ1, SYTL4, BBLN, MUC20, ARMC7, PEMT, CCDC137, ZDHHC3, MRPL34, TMEM214, ATP5ME

Down-regulated or lower (250):
AC013461.1, AC026348.1, ACTBL2, AKAP10, ALMS1P1, AMY1B, ANKRD18A, ANXA6, ARHGAP44, ARL13B, ARMCX1, ATF1, ATP5PBP5, ATP8B2, BAZ2B, BICC1, BMI1, BMPR1A, BOD1L1, C2orf72, C4A, C4B, C6, CA8, CALHM5,
CASP8, CCDC144NL, CD38, CDK14, CDK17, CDKL5, CELF2, CEP135, CEP97, CHD1, CHD2, CHST11, CLASP1, CNN3, CNTN4, CPEB3, CPNE8, CPO, CSF3, CSGALNACT2, CTD-2245F17.3, CTD-2561J22.2, CWC22, CWH43, CX3CL1,
CYP4X1, DACH1, DCLRE1B, DIP2C, DOCK4, DOCK8, DPP4, DPYS, DRD1, DUSP2, ELF1, EPG5, ERCC6L2, ERRFI1, ESRRG, ETS1, FAM124A, FAS, FER, FMNL2, FMR1, FOXA2, G2E3, GCNT4, GEM,
GREM1, GRM5, GSTCD, GUCY2F, H3P6, HERC5, HIVEP2, HNF1A, HYCC2, IL12A, IL6, IL6ST, IL7, INO80, IRS2, ITGA9, JAK2, JCAD, KBTBD2, KCNA1, KCNJ2, KIAA0040, KIF13A, KIF26B, KIF27,
KIF2A, KLF12, KLF6, KLHL15, KMT2A, KRT17P1, LATS1, LCOR, LEMD3, LIF, LIFR, LIN52, LPIN1, LRIF1, LRP12, LRRC63, LY75, MAML2, MAP3K1, MBTPS2, MCM2, MCM9, MED17, MERTK, MFAP3L,
MINDY2, MMS22L, MSRB3, MTMR1, MYEF2, MYO5A, NAB1, NAF1, NAV3, NBEAL1, NCOA2, NCOA7, NEDD1, NEK7, NEK9, NFATC2, NFIL3, NGDN, NUDCD1, NUP98, NXNL2, NXPE3, OR52N4, OTUD3, OTUD4,
PARD6B, PCDH7, PDE7A, PDPK1, PFKFB2, PHLPP2, PIAS1, PKD2, PLAG1, PLK2, PLSCR4, PNMA2, PPM1K, PRDM2, PRKAR2B, PRKCB, PRKCE, PRLR, PYGO1, RAB11FIP2, RAB23, RBM43, RDX, RFC3, RGL1,
RGPD1, RICTOR, RLF, RMI1, RNF169, RP11-73B2.6, RSAD2, RTTN, SBF2, SCAF8, SCLT1, SCML1, SDE2, SECISBP2L, SEMA3D, SETBP1, SETD2, SIAH3, SKIL, SLAMF7, SLC19A2, SLC28A3, SLCO5A1, SNRK, SNX25,
SOX5, SOX9, SP4, SPATA13, SPOPL, SPRY4, STAG2, STK3, STX11, SULF1, TAF5, TBC1D32, THAP12P7, TLDC2, TMEM108, TMOD2, TNFAIP3, TRIM23, TRIM36, TUBE1, U2SURP, USF3, USP28, USP32, UVRAG,
VWC2L, WASHC4, WDFY3, WDR17, WIF1, ZBTB20, ZC3H12C, ZCCHC4, ZDHHC17, ZGRF1, ZMYM4, ZNF107, ZNF136, ZNF22, ZNF233, ZNF26, ZNF267, ZNF292, ZNF430, ZNF462, ZNF519, ZNF658, ZNF699, ZNF736, ZNF808

Gene set: Bronchoscopy Procedures Follow Premalignant GSE79210 2
Study: GSE79210
